SLC15A3
Homo sapiens, CM4AI KOLF21J CRISPRi Gene Perturbation Atlas, Harmonizome

Up-regulated genes (238):
ABCA12 ABCA2 ABLIM3 ACSM1 ADAMTSL5 ADGRD1 ADGRD2 ADRA1D AGBL4 AIPL1 AKR1B15 ALDH8A1 ANGPTL7 ANK2 ANKRD37 ANKRD46 AOC3 APBB2 APLN APOL3 APOLTP ARHGEF25 ARMH2 ARR3 ATP5MGL
B3GNT2 C19orf38 C1orf94 C8orf89 CA11 CASP8 CATSPERQ CBR1 CCR3 CD19 CD8A CDH9 CDR2 CHST9 CITED1 CLEC2L CNTFR COL15A1 COL7A1 CPA2 CPAP CPED1 CRAMP1 CRHR1 CSNK2A3
CSPG4 CTSH DAND5 DGCR6 DLK2 DNAI7 DOK1 DUS1L DUSP13B EDIL3 EDN2 ELL3 EPHA8 ERFL ERN2 ESR1 ETV7 EVI2A EYA4 F2 F2RL2 FERMT3 FMO1 FOXI3 FOXL2NB
GALNT11 GATB GFY GGTA1 GLB1L GOLGA8N GPKOW GPR22 GPR6 GPRC5D H2BC21 H3-7 HAS2 HMX1 HSPBP1 ICAM4 ID4 IFIT1B IL2RA INHBE IQCN JAKMIP2 KCNV1 KDM2A KLLN
LARGE1 LDHD LIPK LITAFD LOC107986837 LOC128125822 LONRF3 LRRC24 LURAP1L MAGEE2 MAP3K15 MAP6 MAST4 MIA MINK1 MMEL1 MND1 MOS MPIG6B MPZL2 MRAP MRAP2 MS4A4E MS4A7 MUSK
NASP NEURL3 NHP2 NHS NMRK2 NPIPB15 NPM2 NPSR1 NRSN1 NTRK2 OR13C3 OR1F1 OR2AG1 OR2AG2 OR52H1 OXCT2 PANO1 PARP8 PARP9 PCDH12 PCDHAC2 PCDHGB3 PCDHGB7 PDZK1 PEBP4
PEX5L PFKFB1 PHOX2A PLA2G4D PLGLB1 PLGLB2 PNLIP POLR1G PRKRIP1 PRSS23 PRSS50 PSD2 PTP4A1 PXT1 RAD51AP2 RASL10A RBM46 RBP4 RGS8 RIBC1 RIPPLY2 RNF227 RNFT1 RPA4 RTL5
RUFY4 SAXO5 SCARA5 SCRT1 SCX SELENOM SFTA2 SHBG SLC15A5 SLC20A2 SLC22A13 SLC6A1 SLC9A2 SLX1B SMLR1 SMN2 SPATA31E1 SSTR1 STAMBP STMND1 STRC SYF2 TBC1D28 TDRD12 TGM1
TGM2 TIMM8A TLNRD1 TLR5 TM4SF19 TMCO5A TMEM200B TMPRSS13 TNFRSF11B TNFRSF6B TNFSF10 TNNI1 TOMM20L TOMM5 TREML1 TRPV3 TTC22 TUBA3D UGT1A8 UPK3B UPP2 USH1G XCL1 ZACN ZAN
ZC3H12D ZFP30 ZNF250 ZNF324B ZNF366 ZNF417 ZNF491 ZNF497 ZNF534 ZNF559 ZNF703 ZNF728 ZNF98
